# cefapirin-3471

Organism: Homo sapiens
Source: Harmonizome dataset CMAP Signatures of Differentially Expressed Genes for Small Molecules
Set type: small molecule perturbation
Association: gene-small molecule associations by differential expression of gene following small molecule perturbation
Measurement: gene expression by microarray

Increased expression (100):
- STK38L (serine/threonine kinase 38 like)
- LGALS2 (galectin 2)
- GNE (glucosamine (UDP-N-acetyl)-2-epimerase/N-acetylmannosamine kinase)
- TENT5C (terminal nucleotidyltransferase 5C)
- CD3D (CD3 delta subunit of T-cell receptor complex)
- SLC1A4 (solute carrier family 1 member 4)
- PIM2 (Pim-2 proto-oncogene, serine/threonine kinase)
- SOX15 (SRY-box transcription factor 15)
- KIAA0930 (KIAA0930)
- ARL4C (ARF like GTPase 4C)
- KDM8 (lysine demethylase 8 (putative))
- MDM4 (MDM4 regulator of p53)
- C2orf68 (chromosome 2 open reading frame 68)
- FLJ22184
- TLE1 (TLE family member 1, transcriptional corepressor)
- DUSP4 (dual specificity phosphatase 4)
- H1-3 (H1.3 linker histone, cluster member)
- GK (glycerol kinase)
- SLC16A3 (solute carrier family 16 member 3)
- HOXC10 (homeobox C10)
- GRM2 (glutamate metabotropic receptor 2)
- ALDH3B2 (aldehyde dehydrogenase 3 family member B2)
- COL6A1 (collagen type VI alpha 1 chain)
- HCFC2 (host cell factor C2)
- NAB2 (NGFI-A binding protein 2)
- ICA1 (islet cell autoantigen 1)
- TM6SF1 (transmembrane 6 superfamily member 1)
- RHOBTB2 (Rho related BTB domain containing 2)
- PIGC (phosphatidylinositol glycan anchor biosynthesis class C)
- DCAF15 (DDB1 and CUL4 associated factor 15)
- RFXAP (regulatory factor X associated protein)
- C3orf18 (chromosome 3 open reading frame 18)
- COPA (coat protein complex I subunit alpha)
- MSI1 (musashi RNA binding protein 1)
- ACACB (acetyl-CoA carboxylase beta)
- GAS6 (growth arrest specific 6)
- CFLAR (CASP8 and FADD like apoptosis regulator)
- QPCTL (glutaminyl-peptide cyclotransferase like)
- FUT4 (fucosyltransferase 4)
- GK3 (glycerol kinase 3)
- PCDH1 (protocadherin 1)
- SEC24D (SEC24 homolog D, COPII component)
- KDM7A (lysine demethylase 7A)
- SPOCK2 (SPARC (osteonectin), cwcv and kazal like domains proteoglycan 2)
- C1QTNF3 (C1q and TNF related 3)
- HDAC11 (histone deacetylase 11)
- EDA (ectodysplasin A)
- RNF31 (ring finger protein 31)
- UTY (ubiquitously transcribed tetratricopeptide repeat containing, Y-linked)
- PSEN2 (presenilin 2)
- WNT16 (Wnt family member 16)
- KCNAB2 (potassium voltage-gated channel subfamily A regulatory beta subunit 2)
- PDK4 (pyruvate dehydrogenase kinase 4)
- FAM174B (family with sequence similarity 174 member B)
- ISL1 (ISL LIM homeobox 1)
- RNF19B (ring finger protein 19B)
- NRF1 (nuclear respiratory factor 1)
- CASP2 (caspase 2)
- MGAT3 (beta-1,4-mannosyl-glycoprotein 4-beta-N-acetylglucosaminyltransferase)
- ACVR1B (activin A receptor type 1B)
- RPS6KA5 (ribosomal protein S6 kinase A5)
- RIN3 (Ras and Rab interactor 3)
- PATJ (PATJ crumbs cell polarity complex component)
- TIMM8A (translocase of inner mitochondrial membrane 8A)
- SPON2 (spondin 2)
- LRRTM2 (leucine rich repeat transmembrane neuronal 2)
- PLCB1 (phospholipase C beta 1)
- NFX1 (nuclear transcription factor, X-box binding 1)
- ITGB5 (integrin subunit beta 5)
- ANAPC13 (anaphase promoting complex subunit 13)
- MDM2 (MDM2 proto-oncogene)
- UROD (uroporphyrinogen decarboxylase)
- RYR1 (ryanodine receptor 1)
- RER1 (retention in endoplasmic reticulum sorting receptor 1)
- ZNF783 (zinc finger protein 783)
- SRSF11 (serine and arginine rich splicing factor 11)
- CSF1 (colony stimulating factor 1)
- SMARCA4 (SWI/SNF related BAF chromatin remodeling complex subunit ATPase 4)
- GABRB2 (gamma-aminobutyric acid type A receptor subunit beta2)
- LHX6 (LIM homeobox 6)
- CACNA2D2 (calcium voltage-gated channel auxiliary subunit alpha2delta 2)
- ERAP1 (endoplasmic reticulum aminopeptidase 1)
- PMS2P2 (PMS1 homolog 2, mismatch repair system component pseudogene 2)
- RANBP1 (RAN binding protein 1)
- LOC399491
- DOCK9 (dedicator of cytokinesis 9)
- NT5DC3 (5'-nucleotidase domain containing 3)
- KCNF1 (potassium voltage-gated channel modifier subfamily F member 1)
- TRIO (trio Rho guanine nucleotide exchange factor)
- HFE (homeostatic iron regulator)
- HPCAL4 (hippocalcin like 4)
- GM2A (ganglioside GM2 activator)
- SLC22A17 (solute carrier family 22 member 17)
- OR1G1 (olfactory receptor family 1 subfamily G member 1)
- RASAL2 (RAS protein activator like 2)
- SLC24A3 (solute carrier family 24 member 3)
- MAPK7 (mitogen-activated protein kinase 7)
- ZNF862 (zinc finger protein 862)
- DAPP1 (dual adaptor of phosphotyrosine and 3-phosphoinositides 1)
- PTGDS (prostaglandin D2 synthase)

Decreased expression (97):
- SLC22A14 (solute carrier family 22 member 14)
- PCDHB3 (protocadherin beta 3)
- TAF4B (TATA-box binding protein associated factor 4b)
- TUBA3C (tubulin alpha 3c)
- ZNF473 (zinc finger protein 473)
- ELOVL4 (ELOVL fatty acid elongase 4)
- PGP (phosphoglycolate phosphatase)
- CHMP7 (charged multivesicular body protein 7)
- SYCP2 (synaptonemal complex protein 2)
- TMEM62 (transmembrane protein 62)
- TRAPPC14 (trafficking protein particle complex subunit 14)
- IMPDH1 (inosine monophosphate dehydrogenase 1)
- ZNF227 (zinc finger protein 227)
- WDR33 (WD repeat domain 33)
- MED9 (mediator complex subunit 9)
- KDM5C (lysine demethylase 5C)
- VPS33A (VPS33A core subunit of CORVET and HOPS complexes)
- ZNF250 (zinc finger protein 250)
- CEP72 (centrosomal protein 72)
- OGFRL1 (opioid growth factor receptor like 1)
- C5 (complement C5)
- STBD1 (starch binding domain 1)
- HS1BP3 (HCLS1 binding protein 3)
- HSD17B11 (hydroxysteroid 17-beta dehydrogenase 11)
- VARS1 (valyl-tRNA synthetase 1)
- SLC38A10 (solute carrier family 38 member 10)
- SEMA4D (semaphorin 4D)
- OSMR (oncostatin M receptor)
- ZCWPW1 (zinc finger CW-type and PWWP domain containing 1)
- ZNF652 (zinc finger protein 652)
- GTF3C5 (general transcription factor IIIC subunit 5)
- MYL5 (myosin light chain 5)
- ZNF324 (zinc finger protein 324)
- UAP1L1 (UDP-N-acetylglucosamine pyrophosphorylase 1 like 1)
- GCNT2 (glucosaminyl (N-acetyl) transferase 2 (I blood group))
- ABHD14A (abhydrolase domain containing 14A)
- ABCA12 (ATP binding cassette subfamily A member 12)
- NXPH4 (neurexophilin 4)
- BCORL1 (BCL6 corepressor like 1)
- AP1B1 (adaptor related protein complex 1 subunit beta 1)
- NEK11 (NIMA related kinase 11)
- CRY2 (cryptochrome circadian regulator 2)
- FAM131A (family with sequence similarity 131 member A)
- CDK3 (cyclin dependent kinase 3)
- CASZ1 (castor zinc finger 1)
- CAMTA2 (calmodulin binding transcription activator 2)
- MICALL2 (MICAL like 2)
- SLC25A23 (solute carrier family 25 member 23)
- SLC12A7 (solute carrier family 12 member 7)
- MAB21L4 (mab-21 like 4)
- NUS1P3 (NUS1 pseudogene 3)
- CEP170B (centrosomal protein 170B)
- SULT2B1 (sulfotransferase family 2B member 1)
- MTG1 (mitochondrial ribosome associated GTPase 1)
- SCUBE2 (signal peptide, CUB domain and EGF like domain containing 2)
- LRP5 (LDL receptor related protein 5)
- MINDY3 (MINDY lysine 48 deubiquitinase 3)
- CHST10 (carbohydrate sulfotransferase 10)
- DEAF1 (DEAF1 transcription factor)
- ITPKC (inositol-trisphosphate 3-kinase C)
- GALT (galactose-1-phosphate uridylyltransferase)
- H2BC11 (H2B clustered histone 11)
- SKA1 (spindle and kinetochore associated complex subunit 1)
- FURIN (furin, paired basic amino acid cleaving enzyme)
- ADGRE5 (adhesion G protein-coupled receptor E5)
- PCSK7 (proprotein convertase subtilisin/kexin type 7)
- LGALS3BP (galectin 3 binding protein)
- BAP1 (BRCA1 associated deubiquitinase 1)
- LZTR1 (leucine zipper like post translational regulator 1)
- SLC29A3 (solute carrier family 29 member 3)
- PPP1R13B (protein phosphatase 1 regulatory subunit 13B)
- MRPL44 (mitochondrial ribosomal protein L44)
- THOP1 (thimet oligopeptidase 1)
- LOC257152
- UBXN6 (UBX domain protein 6)
- CTDP1 (CTD phosphatase 1)
- RASAL1 (RAS protein activator like 1)
- NT5E (5'-nucleotidase ecto)
- GPHN (gephyrin)
- TRPV1 (transient receptor potential cation channel subfamily V member 1)
- BCAS1 (brain enriched myelin associated protein 1)
- POLH (DNA polymerase eta)
- PLCG2 (phospholipase C gamma 2)
- CCNO (cyclin O)
- XAB2 (XPA binding protein 2)
- SLC17A5 (solute carrier family 17 member 5)
- LZTS3 (leucine zipper tumor suppressor family member 3)
- REL (REL proto-oncogene, NF-kB subunit)
- PPT2 (palmitoyl-protein thioesterase 2)
- ANKFY1 (ankyrin repeat and FYVE domain containing 1)
- EIF5A2 (eukaryotic translation initiation factor 5A2)
- BGLAP (bone gamma-carboxyglutamate protein)
- FLT4 (fms related receptor tyrosine kinase 4)
- CAPG (capping actin protein, gelsolin like)
- MID1IP1 (MID1 interacting protein 1)
- GPR143 (G protein-coupled receptor 143)
- BBC3 (BCL2 binding component 3)
